Genes Changed In Dorsal Root Ganglia Of Dox Treated FRDAkd Vs WT Mice At 20 Wk GSE98790
Mus musculus, Enrichr library HDSigDB Mouse 2021

Study: GSE98790
Set type: gene signatures collected for Huntington's disease research
Resource: https://www.hdinhd.org/

Genes (15):
P2ry14, Steap4, Ms4a7, Bmp7, Mmp12, Trem2, C1qc, Snx4, Mmp2, Gpnmb, Epas1, Emid1, Pfkl, LTO1, Cntfr
